Set: SA-1463787
Species: Homo sapiens
Database: Enrichr library LINCS L1000 Chem Pert Consensus Sigs
Set type: genes differentially expressed after treatment with a drug or compound
Resource: https://maayanlab.cloud/sigcom-lincs/#/Download

Up-regulated or higher (248):
NPY, CBR4, HOPX, TSEN2, HMGB3, NDE1, GAS1, MANSC1, NFIB, IL13RA2, KLHL2, ARHGDIB, NTAN1, ELK3, TUBA4A, NEBL, CXCL14, ERG, LMO3, HAT1, GGH, SAMSN1, EHD3, IL20RA, TSPAN8,
RNASE6, CMPK1, PRKACB, GHR, SOX11, CEACAM6, ABHD6, CENPU, ZNF573, SEC23B, METTL9, CLEC11A, LIMS1, SMARCA1, GASK1B, CDC20, NPY1R, RIPOR2, CUX2, CYTIP, USP6NL, MAP9, COL11A1, BEX1, GRAMD1C,
NRGN, MELK, NEFM, ZBTB16, MAD2L1, VCAN, DSC1, CLCA2, BHLHE41, UBE2V2, FGL2, CRABP2, CDK5R1, DKK2, SLC25A15, RTN1, CLC, DCLK1, GIMAP4, ACOT9, PEG10, ST6GALNAC5, PDZD8, EMP1, PRKAR2B,
KLK5, LY75, PIP, SCEL, ZWILCH, MAF, MREG, MYRIP, SAP30, GJA1, CDC42EP3, BBOX1, TXNDC9, TNC, ESR1, DACH1, BARD1, MMP9, MGP, LMO2, SPRR1A, FRZB, PRKD3, LRRC17, KHDRBS3,
RGS1, SCG2, KIF11, MXRA5, S100A7, AKAP7, ARMCX2, FBXO5, AOX1, CDC25B, CCND2, PCNA, ECM1, CAPN2, CAST, BRCA1, PCP4, PLK1, EREG, HAL, THBD, KRT1, CHRDL1, PTH2R, KRT6B,
BZW1, SLC26A2, QPCT, SPINK5, LDLRAD4, S100A8, CDH3, STUB1, IER5, GREM1, TOX3, DNAJC12, DNASE1L3, PPBP, TIAM1, MOB4, ITGA4, ADGRF5, CAMK2N1, PCLAF, POSTN, S100A12, PCDH8, PON2, GIMAP6,
EMP2, SCYL3, FGF13, COL4A5, PNMA8A, SYT1, PHKA1, UAP1, GPSM2, ARHGEF3, CLGN, MAFB, CD55, MLLT11, UBE2E3, KCNN2, BEX4, RBP1, SETD6, PLAT, EGR3, SERPINI1, CEP83, S100A9, RAPGEF4,
SDC1, TFPI2, RRM1, F2R, SLK, TYRP1, RGS17, TMEM45A, NPTX2, BTG3, NETO2, LY96, MGAT2, ZWINT, TMEM254, CEACAM1, SFRP1, MYLK, NAP1L3, CDH1, HDAC9, CSGALNACT1, DDX21, PDZRN3, CKS2,
ASPN, SPARC, CXADR, PCK1, ADD3, CEACAM5, MS4A4A, RFC3, RAB38, IGFBP5, CD302, FABP4, PPP1R16B, KCTD12, GNAS, CHSY1, DNAJC9, GUCY1A1, ADRB2, CHGB, IL33, PBX1, RBX1, TLR4, FCER1A,
UBE2C, SUCLG2, TRPS1, CRISP3, MT1X, KRT5, GINS2, CCNE2, ROBO1, NDN, PLXNC1, PDK4, ITFG1, CYCS, STEAP1, SPRR1B, PTTG1, ABLIM1, CCN2, BCHE, LAGE3, NUSAP1, ARMCX1

Down-regulated or lower (243):
ACSF2, ACTB, ACTC1, ADA, ADAMTS1, AGT, AKR1C1, AKR1C2, AKR1C3, ALDH1A3, ALDH3A1, APBB2, APOA2, APOB, APOL2, ARVCF, ASNS, ASS1, ATF4, BCL3, BCL7A, BICC1, C1R, CA12, CADM1,
CASP4, CAV2, CBFA2T3, CCL11, CCNA1, CD1E, CD320, CD47, CDC42EP1, CDC42EP4, CDK5RAP3, CDK7, CDKN2A, CFD, CFI, CHMP4A, CHPT1, CHST2, CLIP2, CLTC, CLU, CNOT4, COL4A2, COL6A1, COL9A3,
COLEC12, COQ8A, COXFA4L2, CREB3L1, CSRP1, CYB5A, CYP1A1, DACT1, DDIT3, DMBT1, DMD, DNM1L, DNTT, DPF2, DRAM1, EAPP, EEF1A2, EFEMP1, EIF1, EIF2S3, EIF5A, EML3, ENG, ENPP2, EPHB2,
EPHB3, ERP29, EVL, EXPH5, F3, FADS3, FERMT2, FGFR3, FKBP14, FLNC, FOXF1, GABARAPL1, GABRE, GATA6, GATM, GLUL, GOLIM4, GPX2, GRB10, GSDMD, GSTM3, GSTZ1, HBB, HBD, HEXA,
HILPDA, HK2, HLA-DMA, HMOX1, HNRNPL, HP, HSPA8, ICAM1, IFI6, IFIT2, IFIT3, IFITM1, IFITM2, IFITM3, IGFBP2, IGFBP4, IGHMBP2, IL6, IRF9, ISG15, ITGB4, JAM3, KDELR1, KIT, KLHL24,
KRT19, L1CAM, LAMA4, LAMB1, LBP, LGALS3BP, LGALS8, LITAF, LPCAT4, LYN, MAP1A, MBNL2, MCAM, MCOLN1, MEIS2, METRN, MICB, MKNK1, MKRN1, MME, MTCL1, MUC5AC, MUC5B, MYRF, NFAT5,
NID2, NLRP2, NRCAM, NUPR1, OASL, OXA1L, P2RX4, P3H2, PFKL, PGC, PIEZO2, PLA2G2A, PLAAT3, PLEK2, PLLP, PLOD2, PMP22, PPARD, PPDPF, PRF1, PROM1, PTGDS, PTGES, RAB20, RBM38,
REG1A, REG3A, RELB, REPIN1, RHOBTB3, RNASET2, RNF167, RPP38, RPS6KB1, RTN2, RUNX1, SCGB1A1, SERPINA1, SERPINA3, SERTAD2, SLC12A8, SLC16A3, SLC16A5, SLC17A9, SLC1A5, SLC25A36, SLC2A1, SLC38A1, SLC3A2, SLC7A11,
SLCO4A1, SMAD3, SNCA, SPATA20, SPINK1, SPOCK2, SPOP, SPTBN1, SRC, STATH, STC2, STK10, STT3A, STXBP6, SUPV3L1, SYNE2, TF, TFF1, TFF3, TFRC, TGIF1, TIPARP, TNFAIP2, TNFRSF11B, TPP2,
TRAF4, TRANK1, TRH, TRIB3, TRIM16, TXNIP, UGDH, VAT1, VDAC1, VEGFA, VEZF1, VWA1, WASL, WFDC1, YTHDF1, ZMIZ2, ZNF468, ZNF586
